Gene set: BRD-A60245366_AS-601245_A549_24_h_1.11_um
Species: Homo sapiens
Database: Harmonizome dataset LINCS L1000 CMAP Signatures of Differentially Expressed Genes for Small Molecules
Set type: small molecule perturbation
Association: gene-small molecule associations by differential expression of gene following small molecule perturbation
Measurement: gene expression by L1000 assay

Increased expression (81):
1060P11.3, ACTC1, ADAMTS5, ALDH3A2, ALOX5AP, AQP3, ARHGEF12, AUTS2, AZGP1, BHLHE40, BPGM, CA12, CCL5, CD24, CD248, CD48, CERK, CHI3L1, CHODL, CHST2, CSTA, CYB5A, DEFB1, EGR2, FAM3C,
FCER2, FCMR, FEZ1, FKBP11, FXYD3, FXYD5, FXYD6, GATA3, GCLC, GNLY, GSTA4, GYPC, HOPX, HPGD, IGHA1, IGHD, IL2RB, IL32, ITGAM, KRT17, KRT6A, KRT6B, LBH, LSP1, LSR,
MAPKAPK2, MREG, NES, NUP210, NXT2, PGGHG, PRF1, PRR5, PTN, RBP1, RCAN2, RORA, RUNX3, S100A2, SELENOP, SERPINB9, SERPINI1, SFN, SFTPB, SLAMF1, SPRR1B, STK26, TBX2, TDO2, TMEM45A,
TMSB15A, TNFSF10, TPST2, TRAC, VEGFA, VPS45

Decreased expression (77):
- ACTR2 (actin related protein 2)
- ADRB2 (adrenoceptor beta 2)
- ANXA1 (annexin A1)
- ARHGAP29 (Rho GTPase activating protein 29)
- AXL (AXL receptor tyrosine kinase)
- BMP2 (bone morphogenetic protein 2)
- BRCA1 (BRCA1 DNA repair associated)
- CAB39 (calcium binding protein 39)
- CCN1 (cellular communication network factor 1)
- CCN2 (cellular communication network factor 2)
- CCP110 (centriolar coiled-coil protein 110)
- CD9 (CD9 molecule)
- CFD (complement factor D)
- CILP (cartilage intermediate layer protein)
- CLU (clusterin)
- CPE (carboxypeptidase E)
- CTSZ (cathepsin Z)
- DUSP3 (dual specificity phosphatase 3)
- ENPP1 (ectonucleotide pyrophosphatase/phosphodiesterase 1)
- ESR1 (estrogen receptor 1)
- FABP4 (fatty acid binding protein 4)
- FEZ2 (fasciculation and elongation protein zeta 2)
- FGFR2 (fibroblast growth factor receptor 2)
- FKBP5 (FKBP prolyl isomerase 5)
- FZD6 (frizzled class receptor 6)
- G0S2 (G0/G1 switch 2)
- GABBR2 (gamma-aminobutyric acid type B receptor subunit 2)
- GLIPR1 (GLI pathogenesis related 1)
- GNAQ (G protein subunit alpha q)
- H2BC8 (H2B clustered histone 8)
- HSPH1 (heat shock protein family H (Hsp110) member 1)
- HTRA1 (HtrA serine peptidase 1)
- IARS2 (isoleucyl-tRNA synthetase 2, mitochondrial)
- IFRD2 (interferon related developmental regulator 2)
- IGF1R (insulin like growth factor 1 receptor)
- IGFBP7 (insulin like growth factor binding protein 7)
- KIFBP (kinesin family binding protein)
- LOXL2 (lysyl oxidase like 2)
- LXN (latexin)
- LYZ (lysozyme)
- MBNL1 (muscleblind like splicing regulator 1)
- MT1M (metallothionein 1M)
- MTUS1 (microtubule associated scaffold protein 1)
- NET1 (neuroepithelial cell transforming 1)
- NGRN (neugrin, neurite outgrowth associated)
- NKTR (natural killer cell triggering receptor)
- NOLC1 (nucleolar and coiled-body phosphoprotein 1)
- NRCAM (neuronal cell adhesion molecule)
- NT5E (5'-nucleotidase ecto)
- NUP93 (nucleoporin 93)
- PLN (phospholamban)
- PROM1 (prominin 1)
- PRRC2C (proline rich coiled-coil 2C)
- PTPRC (protein tyrosine phosphatase receptor type C)
- PXDN (peroxidasin)
- RARRES1 (retinoic acid receptor responder 1)
- RASA4 (RAS p21 protein activator 4)
- RGS5 (regulator of G protein signaling 5)
- S100P (S100 calcium binding protein P)
- SERINC3 (serine incorporator 3)
- SFRP1 (secreted frizzled related protein 1)
- SGK1 (serum/glucocorticoid regulated kinase 1)
- SH3BP5 (SH3 domain binding protein 5)
- SPOCK1 (SPARC (osteonectin), cwcv and kazal like domains proteoglycan 1)
- SRRM2 (serine/arginine repetitive matrix 2)
- STAU1 (staufen double-stranded RNA binding protein 1)
- TFDP1 (transcription factor Dp-1)
- TFPI2 (tissue factor pathway inhibitor 2)
- TGFBR2 (transforming growth factor beta receptor 2)
- THBD (thrombomodulin)
- THBS1 (thrombospondin 1)
- TMBIM1 (transmembrane BAX inhibitor motif containing 1)
- VANGL1 (VANGL planar cell polarity protein 1)
- VWF (von Willebrand factor)
- YWHAB (tyrosine 3-monooxygenase/tryptophan 5-monooxygenase activation protein beta)
- ZBTB16 (zinc finger and BTB domain containing 16)
- ZNF423 (zinc finger protein 423)
